Gene set: deferoxamine-460
Species: Homo sapiens
Database: Harmonizome dataset CMAP Signatures of Differentially Expressed Genes for Small Molecules
Set type: small molecule perturbation
Association: gene-small molecule associations by differential expression of gene following small molecule perturbation
Measurement: gene expression by microarray

Increased expression (93):
A4GNT, ACAN, ADAM8, ADM, ALOX15B, ANGPTL4, ANKZF1, AP3M2, APAF1, ARPC4, ARSA, BHLHE40, BNIP3, CAMKV, CCNE2, CCNP, CD22, CLU, COX5B, CPE, CSF2, CSRP2, CYP2B7P, DDIT4, DEPP1,
EEF1D, EFNA3, EIF5A, ELOB, ENO2, FAM162A, FOLR1, GPER1, GPRC5C, GUCA1A, GUK1, HILPDA, HK2, HLA-C, HMOX2, HPGD, INSIG2, ITPR1, KDM3A, KLF4, LAMTOR5, MACROH2A2, MAP2K1, MC1R, NBL1,
NDN, NDRG1, NIPAL2, NOL3, PATZ1, PDK1, PFKFB3, PFKFB4, PIK3IP1, PNRC1, RARG, RNF24, RPL14, RPL27A, RPL38, RPLP2, RPS11, SAR1A, SIK2, SLC2A1, SLC39A2, SPN, SRD5A1, STC1, STC2,
STX2, TBC1D2B, TMC6, TMCO6, TMEM161A, TRADD, TREX1, TSKU, TSPAN32, TXN, UBOX5, VAMP1, VPS33A, VPS39, WDR19, ZEB1, ZFX, ZNF395

Decreased expression (100):
- NARS2 (asparaginyl-tRNA synthetase 2, mitochondrial)
- SUSD4 (sushi domain containing 4)
- PLAU (plasminogen activator, urokinase)
- ESF1 (ESF1 nucleolar pre-rRNA processing protein)
- GATAD2A (GATA zinc finger domain containing 2A)
- TRIM58 (tripartite motif containing 58)
- REV3L (REV3 like, DNA directed polymerase zeta catalytic subunit)
- DIXDC1 (DIX domain containing 1)
- INHBC (inhibin subunit beta C)
- FJX1 (four-jointed box kinase 1)
- QDPR (quinoid dihydropteridine reductase)
- TVP23B (trans-golgi network vesicle protein 23 homolog B)
- STAM (signal transducing adaptor molecule)
- VPS54 (VPS54 subunit of GARP complex)
- CXADR (CXADR cell adhesion molecule)
- CTSE (cathepsin E)
- ZNF322P1 (zinc finger protein 322 pseudogene 1)
- MFGE8 (milk fat globule EGF and factor V/VIII domain containing)
- GAB2 (GRB2 associated binding protein 2)
- CDK7 (cyclin dependent kinase 7)
- NOC4L (nucleolar complex associated 4 homolog)
- H4C11 (H4 clustered histone 11)
- RNF103 (ring finger protein 103)
- CNDP2 (carnosine dipeptidase 2)
- CRNKL1 (crooked neck pre-mRNA splicing factor 1)
- NPTX1 (neuronal pentraxin 1)
- ANKS1A (ankyrin repeat and sterile alpha motif domain containing 1A)
- SLC25A22 (solute carrier family 25 member 22)
- KIFC1 (kinesin family member C1)
- TTC27 (tetratricopeptide repeat domain 27)
- HIF1A (hypoxia inducible factor 1 subunit alpha)
- SLC26A2 (solute carrier family 26 member 2)
- PLEKHO2 (pleckstrin homology domain containing O2)
- NR3C2 (nuclear receptor subfamily 3 group C member 2)
- TAF7 (TATA-box binding protein associated factor 7)
- PEF1 (penta-EF-hand domain containing 1)
- FIP1L1 (factor interacting with PAPOLA and CPSF1)
- CDCA8 (cell division cycle associated 8)
- ROBO1 (roundabout guidance receptor 1)
- IGKV1D-13 (immunoglobulin kappa variable 1D-13)
- CDC25B (cell division cycle 25B)
- AP1B1 (adaptor related protein complex 1 subunit beta 1)
- RNF185 (ring finger protein 185)
- SOX21 (SRY-box transcription factor 21)
- SHARPIN (SHANK associated RH domain interactor)
- CAAP1 (caspase activity and apoptosis inhibitor 1)
- LRP5 (LDL receptor related protein 5)
- URB2 (URB2 ribosome biogenesis homolog)
- MTG1 (mitochondrial ribosome associated GTPase 1)
- VANGL1 (VANGL planar cell polarity protein 1)
- FAAP100 (FA core complex associated protein 100)
- GOLPH3 (golgi phosphoprotein 3)
- SSUH2 (ssu-2 homolog)
- PF4 (platelet factor 4)
- PHC1 (polyhomeotic homolog 1)
- TASP1 (taspase 1)
- SH3TC2 (SH3 domain and tetratricopeptide repeats 2)
- TTC4 (tetratricopeptide repeat domain 4)
- GEM (GTP binding protein overexpressed in skeletal muscle)
- POP1 (POP1 ribonuclease P/MRP subunit)
- ALKBH4 (alkB homolog 4, lysine demethylase)
- ASPM (assembly factor for spindle microtubules)
- RPUSD2 (RNA pseudouridine synthase domain containing 2)
- SLC7A9 (solute carrier family 7 member 9)
- TJP2 (tight junction protein 2)
- IER5 (immediate early response 5)
- ZBTB38 (zinc finger and BTB domain containing 38)
- COMMD8 (COMM domain containing 8)
- GATC (glutamyl-tRNA amidotransferase subunit C)
- PRSS23 (serine protease 23)
- RRS1 (regulator of ribosome synthesis 1)
- TAF1A (TATA-box binding protein associated factor, RNA polymerase I subunit A)
- GABRR2 (gamma-aminobutyric acid type A receptor subunit rho2)
- DBF4 (DBF4-CDC7 kinase regulatory subunit)
- RHBDF1 (rhomboid 5 homolog 1)
- SLC43A1 (solute carrier family 43 member 1)
- INTS8 (integrator complex subunit 8)
- ARHGAP5 (Rho GTPase activating protein 5)
- APOC4 (apolipoprotein C4)
- FBXL6 (F-box and leucine rich repeat protein 6)
- POR (cytochrome p450 oxidoreductase)
- LRCH3 (leucine rich repeats and calponin homology domain containing 3)
- R3HDM2 (R3H domain containing 2)
- LMNB1 (lamin B1)
- ERBIN (erbb2 interacting protein)
- ZNF274 (zinc finger protein 274)
- KIF14 (kinesin family member 14)
- SLC50A1 (solute carrier family 50 member 1)
- H4C3 (H4 clustered histone 3)
- ERN2 (endoplasmic reticulum to nucleus signaling 2)
- CISH (cytokine inducible SH2 containing protein)
- ATG2A (autophagy related 2A)
- TULP2 (TUB like protein 2)
- IRS1 (insulin receptor substrate 1)
- FKBP10 (FKBP prolyl isomerase 10)
- TGS1 (trimethylguanosine synthase 1)
- RNF141 (ring finger protein 141)
- SACS (sacsin molecular chaperone)
- LRRC15 (leucine rich repeat containing 15)
- CLPB (ClpB family mitochondrial disaggregase)
